# MECP2

Organism: Homo sapiens
Source: Harmonizome dataset CM4AI KOLF21J CRISPRi Gene Perturbation Atlas
Set type: gene perturbation
Association: gene-gene perturbation associations by differential expression of gene A following perturbation of gene B
Measurement: gene expression by RNA-seq

methyl CpG binding protein 2. DNA methylation is the major modification of eukaryotic genomes and plays an essential role in mammalian development. Human proteins MECP2, MBD1, MBD2, MBD3, and MBD4 comprise a family of nuclear proteins related by the presence in each of a methyl-CpG binding domain (MBD). Each of these proteins, with the exception of MBD3, is capable of binding specifically to methylated DNA. MECP2, MBD1 and MBD2 can also repress transcription from methylated gene promoters. In contrast to other MBD family members, MECP2 is X-linked and subject to X inactivation. MECP2 is dispensible in stem cells, but is essential for embryonic development. MECP2 gene mutations are the cause of most cases of Rett syndrome, a progressive neurologic developmental disorder and one of the most common causes of mental retardation in females. [provided by RefSeq, Jul 2009] (NCBI Entrez Gene Database, 4204)

Increased expression (235):
LGI1, CLDN5, CRX, LCN12, EFCAB9, HLX, GOLGA6L4, NR1I3, S100B, RERGL, AWAT1, FGF10, OCSTAMP, CCL27, MS4A4A, ASB15, SLC39A12, GK3, NECTIN4, TAS2R13, ASGR2, TMEM100, XCL1, LIPN, DSG3,
FFAR4, OR2B6, NANOS3, PERM1, GSTM5, OSR2, RNF133, OLFM4, SSTR3, TMEM71, APOBR, ACVRL1, PODN, PTGS2, MAS1, SLC10A5, TECTB, ZNF556, CACNG1, ADAD2, SPINT3, ARSF, SLC39A5, OR12D3, DEFB106B,
AVPR2, ADAMTSL5, PCDHGA11, CD6, LITAFD, MYH1, NEURL3, CYLC2, ARMCX5-GPRASP2, VSIG8, GATA6, KL, SDR16C5, ALX4, ADPRHL1, SEPTIN14, DEFB109B, PVALEF, H4C14, EZHIP, GSG1L2, CFAP107, TENT5D, AJM1, ACE2,
TMEM119, OOSP1, TBC1D3I, OR7C1, NXPE1, TEX101, OR2A1, FPR2, KBTBD13, PRLHR, ANXA10, ZNF575, BHLHA9, OPN5, C9, S100G, CDK5R2, SPDYC, SLC9A3, SLAMF7, GDF10, TSSK4, GPT, NUTM2B, PCDHGB1,
KCNK9, NXNL1, ADORA3, PCP2, GOLGA6D, MEFV, APOC4, APOD, ESAM, CROCC2, LIMS3, SHOX, IL12B, OR9I1, SCGB1A1, HSPB7, FCN1, IFNL4, WNT7B, P2RY13, B4GALNT1, PRSS38, HMGB4, LDLRAD1, SERPINB3,
IL26, FOXN1, HOXA10, DMRT2, PTPN20, TAT, IL19, GPR62, RAB40AL, COL6A5, EGR2, CHRNA1, TBX1, PHOX2A, NLRP6, AMIGO3, FOXP3, CIB4, NNMT, TEX36, DBH, IRX4, OR10G3, ZPLD1, GHRH,
HEPACAM, GPRC5D, CEACAM20, STOML3, C5orf46, AQP1, CLCA2, OR4E1, MMP3, FUT3, CYP2C19, ADRA2A, VCX, NLRP10, LYRM2, FREM1, PIF1, POU5F1, PEX19, CCDC9, KLHL3, PHKG2, HAX1, GLI2, MBLAC2,
APBB3, NIBAN3, ULK3, PITPNB, ST8SIA1, TBC1D3L, XPNPEP2, HSPB6, ZNF285, FETUB, EFCAB12, ASXL3, SNF8, RBBP6, CSTF2T, CD48, NBPF9, SPACA6, SMIM10, ANKRD26, ZNF844, ST18, FGF18, PCDHB10, PURA,
PHTF1, PDHB, LYST, OLIG1, HSD17B6, FNDC1, NPFF, ZCCHC12, CRYBG3, BMP3, APBB1IP, BMAL1, IL17RE, CD163L1, PLS1, ZNF223, CDK11B, MAFK, BBIP1, DDX11, POMZP3, ZNF460, PEPD, NSD3, SPATA6L,
FOSL2, NLGN4X, IGFBP6, ANKRD45, TBL1X, JPH2, MATN3, RINT1, MPPED1, DYNC2I2

Decreased expression (81):
- ALAS2 (5'-aminolevulinate synthase 2)
- SH2D6 (SH2 domain containing 6)
- POSTN (periostin)
- TSPAN1 (tetraspanin 1)
- CLEC6A (C-type lectin domain containing 6A)
- PRR4 (proline rich 4)
- C1QL3 (complement C1q like 3)
- FOSB (FosB proto-oncogene, AP-1 transcription factor subunit)
- BCAS1 (brain enriched myelin associated protein 1)
- PLEKHG7 (pleckstrin homology and RhoGEF domain containing G7)
- TUBB1 (tubulin beta 1 class VI)
- F2 (coagulation factor II, thrombin)
- GPR26 (G protein-coupled receptor 26)
- ABCG5 (ATP binding cassette subfamily G member 5)
- FIMP1 (fertilization-influencing membrane protein 1)
- CFAP276 (cilia and flagella associated protein 276)
- IRAG2 (inositol 1,4,5-triphosphate receptor associated 2)
- LYPD5 (LY6/PLAUR domain containing 5)
- ALDOB (aldolase, fructose-bisphosphate B)
- TEKT2 (tektin 2)
- PAGE4 (PAGE family member 4)
- CLDN34 (claudin 34)
- LGALS12 (galectin 12)
- SEZ6L (seizure related 6 homolog like)
- PEX11G (peroxisomal biogenesis factor 11 gamma)
- NCBP2AS2 (NCBP2 antisense 2 (head to head))
- CD164 (CD164 molecule)
- SHMT2 (serine hydroxymethyltransferase 2)
- H2BC8 (H2B clustered histone 8)
- KNOP1 (lysine rich nucleolar protein 1)
- SCIMP (SLP adaptor and CSK interacting membrane protein)
- PRUNE1 (prune exopolyphosphatase 1)
- CLCNKA (chloride voltage-gated channel Ka)
- CLIC5 (CLIC family member 5)
- COL4A2 (collagen type IV alpha 2 chain)
- PLA2G4A (phospholipase A2 group IVA)
- MECP2 (methyl-CpG binding protein 2)
- CHST1 (carbohydrate sulfotransferase 1)
- AGER (advanced glycosylation end-product specific receptor)
- CAPN6 (calpain 6)
- SPA17 (sperm autoantigenic protein 17)
- IFITM2 (interferon induced transmembrane protein 2)
- KLHL27 (kelch like family member 27)
- SIX1 (SIX homeobox 1)
- THAP3 (THAP domain containing 3)
- IGSF21 (immunoglobin superfamily member 21)
- DTX3 (deltex E3 ubiquitin ligase 3)
- COA4 (cytochrome c oxidase assembly factor 4 homolog)
- RPGRIP1 (RPGR interacting protein 1)
- RALGAPB (Ral GTPase activating protein non-catalytic subunit beta)
- HEPHL1 (hephaestin like 1)
- ZNF396 (zinc finger protein 396)
- KIFAP3 (kinesin associated protein 3)
- PCSK7 (proprotein convertase subtilisin/kexin type 7)
- TMCC3 (transmembrane and coiled-coil domain family 3)
- TTC5 (tetratricopeptide repeat domain 5)
- LRRC45 (leucine rich repeat containing 45)
- SLC49A3 (solute carrier family 49 member 3)
- NID2 (nidogen 2)
- HP1BP3 (heterochromatin protein 1 binding protein 3)
- IL2RB (interleukin 2 receptor subunit beta)
- GSTM4 (glutathione S-transferase mu 4)
- COLGALT2 (collagen beta(1-O)galactosyltransferase 2)
- TTYH3 (tweety family member 3)
- ZNF776 (zinc finger protein 776)
- DOC2B (double C2 domain beta)
- REEP5 (receptor accessory protein 5)
- SHTN1 (shootin 1)
- RAB11B (RAB11B, member RAS oncogene family)
- TNRC6B (trinucleotide repeat containing adaptor 6B)
- RPL26L1 (ribosomal protein L26 like 1)
- SYNGR3 (synaptogyrin 3)
- XPA (XPA, DNA damage recognition and repair factor)
- CDK7 (cyclin dependent kinase 7)
- C4orf33 (chromosome 4 open reading frame 33)
- UQCC5 (ubiquinol-cytochrome c reductase complex assembly factor 5)
- GPC3 (glypican 3)
- E2F5 (E2F transcription factor 5)
- NCAPD2 (non-SMC condensin I complex subunit D2)
- RMND1 (required for meiotic nuclear division 1 homolog)
- SLC13A3 (solute carrier family 13 member 3)
